Organism: Homo sapiens
Source: Enrichr library LINCS L1000 Chem Pert Consensus Sigs
Set type: genes differentially expressed after treatment with a drug or compound
Resource: https://maayanlab.cloud/sigcom-lincs/#/Download

Up-regulated or higher (246):
ABAT, ABHD3, ACSL1, ACYP1, ADH1A, ADH1B, AKR1A1, ALDH1A1, ALDH1A2, ALDH6A1, ANXA2, ANXA5, APLP2, APOLD1, AQP9, ARHGAP6, ARL6IP5, ARPC1B, ATP6V0B, ATP6V0E2, BASP1, BCHE, BCL6, BEX1, BLNK,
BRD2, C5AR1, CCN1, CCR1, CD14, CD302, CD81, CD86, CDH2, CHST15, CILP, CLEC11A, CLEC4A, CLEC7A, CLU, CMTM6, CNR1, COL10A1, COL11A1, COLEC12, CPPED1, CPQ, CPS1, CSPP1, CSRP2,
CSTA, CTBS, CXADR, CYBB, CYP1B1, CYP27A1, CYP2C8, CYP39A1, DHRS2, DMXL2, DNAJA3, DRAM1, EHD3, EIF2S3, EIF4G1, ERGIC2, ETNPPL, F12, F13A1, FBP1, FCGR2C, FDXR, FGF13, FGL2, FGR,
FHL1, FLI1, FN1, FPR1, FPR2, FUCA1, FYB1, GANAB, GASK1B, GC, GCH1, GDE1, GDF15, GHR, GIMAP4, GIMAP6, GMPR2, GNS, GPRC5B, GSTK1, HEG1, HEPH, HIPK3, HMGCS1, HNRNPH2,
HOXB6, HOXC6, IGFBP2, IGSF6, IKZF1, IL33, IL7R, IRS2, ITIH3, ITK, KCNJ2, KCTD12, KRAS, KRT7, LDHB, LEF1, LILRA2, LILRB4, LIMCH1, LMO2, LOXL2, LRP4, MAFB, MAGEA1, MAGEA12,
MAGEA3, MAGEA6, MAGEB2, MAP3K7CL, MARK4, MCTP1, MERTK, METRN, MGP, MIS18BP1, MKNK2, MNDA, MS4A4A, MSLN, MYBPC1, NAA15, NACC2, NAP1L3, NBPF10, NCF2, NEK2, NFIB, NKX3-1, NPL, NR1H3,
NRGN, NRN1, OAS3, P2RY13, PALLD, PDE1A, PDGFD, PGRMC1, PILRA, PIN1, PKIA, PLA2G7, PLCB1, PLIN3, PLXNB2, PNMA2, POLR2J, POSTN, PRDX1, PRKAR2B, PROS1, PRPS1, PRRG1, PSAP, RARRES1,
RASSF4, RBM47, RCBTB1, RECK, REG1A, RGS13, RGS4, RIPOR2, RNF13, RNFT2, RP2, RPA1, RUBCNL, SAMHD1, SAP18, SAP30, SAR1A, SCGB1D2, SCGB2A2, SERINC5, SHC1, SLC11A1, SLC1A1, SLC25A37, SLC31A2,
SLC6A1, SMCO4, SNAP23, SNAPC1, SNX10, SORBS2, SORL1, SPARC, SPOCK1, SSX1, STK17A, STXBP2, SYNGR2, SYT1, TBC1D4, TCAF1, TIMM13, TKT, TLE4, TLR1, TLR4, TLR8, TMBIM6, TMEM123, TMEM176B,
TMEM243, TMEM268, TMT1A, TNFRSF10B, TOP2A, TPK1, TRAPPC3, TSC22D2, TSPAN8, TSPYL5, UBE2S, UGT2B4, VCAN, VNN1, VNN2, WIPF2, XAF1, ZBTB18, ZEB2, ZKSCAN1, ZNF226

Down-regulated or lower (244):
CEACAM1 CDH1 VEGFA MPRIP CALML3 FBLN1 HBB CREB3L2 LGALS8 DUSP5 SOWAHC SCGN MBOAT2 SPRR2B LAMP3 CPA3 VPS72 TTC39A MAN2A1 KLK5 CHI3L1 C1QB ARHGEF12 KCNK5 GDPD3
IVL CEACAM6 KLK7 IFITM1 F2RL1 TXNDC9 INHBB SELENOP CLDN10 ADGRG6 ARMCX1 HPGDS PDCD10 CTSG MPO SIK1 MAP7 CCNA1 NRP1 IDO1 PSMD2 TPSB2 CHGA IL1B KRT16
CST7 MLPH PLPP3 CYTL1 AOC1 VTCN1 DEFA4 SPRR1A G0S2 MGLL AQP1 DNASE1L3 CEBPD ZSCAN18 DPP4 AKR1C1 LDHA ZNF586 SLC25A24 CD48 TACSTD2 RETN ARMCX2 GCNT3 LPL
PTPN7 WASHC5 CXCL13 BPI POMC KRT23 IGHMBP2 RGCC RBP1 SPON1 SLCO4A1 PERP GPM6B CHGB NEFH ADAM28 PRG2 KRT19 CD34 PFDN4 KRT6A PLAU TMEM131 MRPL15 LCN2
DDIT3 CD177 GAB2 KCNF1 THBD EPCAM STX1A CADM1 SERTAD2 SST SEMA3B CHFR COMP FST SNAI2 CALML5 AGT FHOD3 CXCL14 HMOX1 WFDC1 MUC5AC MPZL2 SPRR3 PSMD14
ZMIZ1 PRB3 PTX3 DEFB4A TM4SF1 RAB38 SNX7 IL1R1 TFAP2A OBSL1 TPSAB1 PAGE4 STEAP3 DDIT4 RPS6KA2 BIN1 MEIS2 TFDP2 KLF10 FJX1 MFAP4 NFIL3 AREG AKR1B10 KIFAP3
XBP1 FOXC1 HDAC9 SPRR1B SERPINB2 ID1 PCSK1N FOSL1 ATP9A SERPINB3 CLIC4 FRZB JCHAIN MAST4 LTBP1 CORO1A LOX GALNT3 EPX PTN SIK3 FRS2 DNAJB9 GAS6 TNFRSF4
ESRP1 CHD1L CXCL8 BEX4 RNF24 BHLHE40 GAS2 INSM1 ZFP36L2 KLK8 SLPI DMBT1 LAPTM4B TXNL1 MATN2 LIF TGFB3 PLCXD1 GPX3 KRT14 HP ANK2 RSU1 CLC BDKRB1
SCGB1A1 FLRT3 NNAT MUC16 AURKB CAMK2N1 DEFB1 TGFBR2 NRIP3 MCCC1 VPS28 SYNPO CLTB NRCAM IL16 PAFAH1B1 RNF167 PPP2R3A RBP4 LGR4 FOXD1 TCF21 FXYD6 HOXD1 COL15A1
RALB GUCA2A DCUN1D4 ESR1 NNMT DNMT3B NDEL1 PTPN13 ELN HPGD TNIP1 AKR1C2 S100A7 TENM3 TNC SIRT3 S100B CD200 TFPI2

Gene list: Carbaryl
